Organism: Rattus norvegicus
Source: Enrichr library DrugMatrix
Set type: genes differentially expressed in rat or human cells and tissues after a compound
Resource: https://ntp.niehs.nih.gov/drugmatrix/

Up-regulated or higher (320):
Aamdc, Abhd14b, Abhd17c, Abtb2, Ackr3, Acp2, Acsf3, Acsm2, Acss2, Acta2, Adi1, Adora3, Ak4, Aldh16a1, Amhr2, Ammecr1l, Ankrd13c, Anxa1, Apoe, Arf4, Arhgap27, Arhgap8, Arl15, Arl8a, Asb8,
Atf3, Atp2b1, Atp5mc3, Atp5pb, Atp6v0b, Atp6v1a, Atp6v1c1, Atp6v1f, Atp6v1h, Avpr2, Baat, Bach1, Banf1, Bpnt1, Bsg, Btg2, C18h18orf32, Calm3, Calml4, Canx, Cbr4, Ccn2, Ccng1, Ccni, Cd74,
Cdc42, Cdc50a, Cdkn1a, Cebpd, Chchd4, Chst10, Cib1, Clns1a, Cltrn, Coa5, Col6a3, Cope, Cops9, Cotl1, Cox14, Cox7b, Cpd, Cpeb4, Cpne3, Creg1, Crem, Csrp1, Cstb, Ctla2a, Ctsh,
Cwc25, Cxcl10, Cxcl16, Cyp4a8, Cyp51, Cyth3, Dab2ip, Dapk1, Ddit4l, Ddx6, Defb1, Degs1, Depp1, Dhtkd1, Dlc1, Dlg1, Dnaja2, Dock8, Dohh, Dpp7, Dusp2, Dusp3, Dusp7, Ehd1, Eif5,
Emc3, Epcam, Erg, Etnk1, Extl2, Faap24, Fam120a, Fam53a, Farsb, Fbl, Fcgr3a, Fkbp5, Folr1, Fos, Furin, Gadd45a, Gal, Gask1b, Gatm, Gbe1, Gda, Gdi2, Ghdc, Gja1, Glb1,
Glod5, Glul, Gpm6a, Gpn2, Gpx3, Grpel1, Gsta2, Gstm1, Gsta3, Herpud1, Hmga2, Hmgn1, Hnrnpa1, Hopx, Hprt1, Hrg, Hsbp1, Hspa5, Hspe1, Ifrd1, Igsf11, Immt, Inhbe, Inmt, Ipmk, Irak2,
Irf2bpl, Itprid2, Ivns1abp, Junb, Kdelr1, Kiaa1191, Klf9, Kmo, Krt7, Lage3, Laptm4b, Lmbrd1, Lmcd1, LOC120101643, LOC685548, LOC690109, Lrp2, Ltap1, Ltbp4, Lyplal1, Marchf6, Mdh2, Med1, Med23, Mettl3,
Mgat3, Mmp2, Mrpl28, Mrpl9, Mrps7, Msrb1, Myh9, Nat8f3, Naxd, Ncbp1, Ndel1, Ndrg1, Ndrg4, Ndufa5, Ndufb8, Nfib, Nlgn2, Nlrp6, Nme2, Nnt, Npc2, Nptxr, Nsmaf, Nudt18, Odc1,
Ovca2, Pabir1, Pah, Palm2akap2, Pcca, Pck1, Pdk2, Pdpk1, Pecr, Per1, Perp, Pfdn5, Pgcka1, Plcb1, Plekhb2, Pnrc1, Popdc2, Ppp1r1a, Ppp2r1b, Psat1, Psma2, Psma6, Psmd12, Psmd6, Psph,
Ptcd3, Purb, Rab11fip3, Rab11fip5, Rab5if, Rai14, Ranbp1, Rarres2, Rassf5, Rfwd3, Rhoc, Rin2, Ripk4, Rmi1, Rnf19a, Rnf5, Rpl6, Rps10, Rps5, RT1-Da, Rtl8a, Rufy1, S100a16, Sccpdh, Scn4a,
Sdf2l1, Sec11a, Secisbp2l, Selenof, Selenoh, Selenop, Selenow, Slc17a5, Slc22a1, Slc25a25, Slc25a33, Slc25a4, Slc49a4, Slc4a4, Slc6a8, Slc7a9, Smtn, Snw1, Snx3, Snx5, Spp2, Sptbn1, Srsf11, St3gal5, Stat3,
Stt3b, Sugp2, Dst, Tacr1, Taf11, Tardbp, Tbca, Thada, Timm8a1, Tmem205, Tmem252, Tmt1a, Tnfrsf12a, Tnfsf12, Tns1, Tob2, Tpm4, Tpt1, Trak1, Trappc2, Tsc22d1, Tsc22d3, Tsc22d4, Tsku, Ttc1,
Txn1, Txndc12, Ube2g2, Ube2z, Uqcrc2, Usp2, Vamp2, Vamp5, Vapb, Vegfa, Vps51, Wbp2, Wdr12, Xylb, Ybx3, Zfc3h1, Zfp354a, Zfp36, Zfyve21

Down-regulated or lower (280):
Sft2d1, Ddc, Hao2, Pttg1ip, Tmed2, Nrep, Psma1, Psmc2, Ostf1, Timm13, Rps8, Pbld1, Atp1b1, Cisd3, Rbbp7, Hnmt, Cycs, Grn, Tff3, Pts, Acox1, Thap3, Upb1, Cubn, Apoo,
Acadl, Akr1a1, Gss, RGD1564906, G6pc1, Psmc5, Hadh, Sesn1, Lyz2, Prr14, Mtmr6, Eci3, Ggh, Ubqln1, Msl1, Vangl1, Txnip, Bend5, Tcp1, Acaa2, Pigu, Sostdc1, Calm2, Ccl6, Rpl10a,
Kctd6, Psme4, Prelid1, Pyroxd2, Hsf1, Calb1, Jade1, Rps6, Cyb5a, Adss2, Apcs, Id3, Rpl12, Mtarc2, Rida, Rpl23, Atp5po, Sod1, Decr1, Pdrg1, Tspan8, Rps15, Atp5mc2, Slc37a4, Mpc1,
Gclm, Lrpap1, Hdac6, Samm50, Rraga, Slc3a1, Prdx1, Mgat4b, Smad5, Fbp1, Smagp, Ndufb11, Anp32e, Plrg1, Park7, Oxa1l, Phb2, Tmlhe, Grhpr, Sert1, Tspan3, Slc19a1, Eef1b2, Dhrs3, Psmd13,
Atp6ap2, Tubb4b, Nsa2, Vdac2, Hmgn3, Acy1, Rcbtb2, HIST1H4B, Psmb7, Slc39a8, Tm9sf2, Snx2, Tmem150a, Rab29, Akr1b1, Elovl1, Nipsnap1, Slu7, Araf, Rbm39, Churc1, Cyp2e1, Yaf2, Dhrs1, Spp1,
Cth, Rpl10, Zfp36l1, Amfr, Ndufb10, Jun, Rps20, G0s2, Aadat, Serp1, Tceal9, Smpd1, Rpl39, Bkgd, Ybx1, Nop10, Emc10, Mob2, Rpl32, Crat, Fhl1, Acsl4, Ldhal1, C1qbp, Tep1,
Clcn1, Cndp1, Hcfc1r1, Tomm22, Uqcrh, Fth1, Septin4, Lamp2, Sult1c2a, Dstn, Col4a1, Pacc1, Copz1, Ftcd, Dpp4, Pkig, Pdcd6ip, Anapc11, Sdhb, Alad, Mrfap1, Wsb2, Pls3, Anp32a, Selenbp1,
Enpep, Ndufaf3, Tmed10, Aldh6a1, Ptpn21, Slco1a1, Slc27a2, Mif, Adh1c, Egf, Dio1, Akr7a3, Zfx, Fahd1, Stmn1, Psmb3, Lamtor4, Ppp1cc, Mrps25, Rps3a, Ndufb5, Atp6v0e2, C13h1orf116, Esd, LOC103690178,
Ndufb7, Swi5, Zfp36l2, Anpep, Tmem223, Bri3, Pex5, Pgam1, Mgp, Echdc2, Dao, Ppfia4, C13h1orf115, Thnsl2, Urod, Acadm, Cryab, Mrps12, Osgin1, Map4k3, Msh2, Cops6, Atp5f1a, Hand1, Micos10,
Serping1, Rbis, Acaa1b, RGD1561181, Hspa8, Hikeshi, Hp1bp3, Itm2c, Pitpnb, Hddc3, Kmt2b, Spcs3, Igfbp5, Commd9, Slc22a2, Zfand6, Sec31a, Etfb, Prdx2, Hadhb, Cfl1, Cr1l, Rack1, Rpl29, Rrp7a,
Gars1, Use1, Ran, Sparc, Gamt, Ctdsp1, Fibp, Ap2m1, Apeh, Wdr83os, Ndufv2, Gstp1, Galnt11, Adtrp, Ezr, Mrpl16, Haao, Ing4, Cggbp1, Fxyd2, Oplah, Atp5mf, Mesd, Unc5a, Pnp,
Mrps35, Slc22a12, Umod, Chchd3, Plpp2

Gene list: Benzothiazyl Disulfide-2600 mg/kg in Corn Oil-Rat-Kidney-5d
